CRCGN016_MCF10A.TP53.M_24H:O04
Homo sapiens, Harmonizome dataset Carcinogenome Chemical Perturbation Carcinogenicity Signatures

UnTrt perturbation at 24 h in MCF10A.TP53.M (Carcinogenome)

Set type: small molecule perturbation
Association: gene-small molecule perturbation associations by differential expression of gene following small molecule perturbation
Measurement: gene expression by L1000 assay

Increased expression (17):
- MAPKAPK5 (MAPK activated protein kinase 5)
- PPP1R13B (protein phosphatase 1 regulatory subunit 13B)
- STK10 (serine/threonine kinase 10)
- PSMD10 (proteasome 26S subunit, non-ATPase 10)
- COMP (cartilage oligomeric matrix protein)
- CYP20A1 (cytochrome P450 family 20 subfamily A member 1)
- CCDC59 (coiled-coil domain containing 59)
- SATB1 (SATB homeobox 1)
- YEATS4 (YEATS domain containing 4)
- LINC02762 (long independently transcribed non-coding RNA 2762)
- ASTN2 (astrotactin 2)
- TBPL1 (TATA-box binding protein like 1)
- COL16A1 (collagen type XVI alpha 1 chain)
- SMNDC1 (survival motor neuron domain containing 1)
- CNRIP1 (cannabinoid receptor interacting protein 1)
- HNRNPM (heterogeneous nuclear ribonucleoprotein M)
- PINLYP (phospholipase A2 inhibitor and LY6/PLAUR domain containing)

Decreased expression (26):
UFM1, HMG20B, PCCB, ATP6V1D, XPNPEP1, DNAJA3, BASP1, MT1X, GRN, PIH1D1, PROSER1, MRPS31, NAA16, S100A8, MS4A1, WBP4, VTI1B, SP140, TKT, BDNF, DCAF6, SUPT20H, TUBA4A, ZNF672, CNN2,
MTRF1
